# GSE104022 3 V 4 TAMOXIFEN MOUSE

Organism: Mus musculus
Source: Enrichr library RummaGEO DrugPerturbations 2025
Set type: genes differentially expressed after treatment with a drug or compound
Resource: https://rummageo.com/

Up-regulated or higher (33):
- Dhrs1 (dehydrogenase/reductase 1)
- Eif5a (eukaryotic translation initiation factor 5A)
- Hopx (HOP homeobox)
- Ints11 (integrator complex subunit 11)
- Lsm4 (LSM4 homolog, U6 small nuclear RNA and mRNA degradation associated)
- Med8 (mediator complex subunit 8)
- Micos13 (mitochondrial contact site and cristae organizing system subunit 13)
- Mrpl21 (mitochondrial ribosomal protein L21)
- Phb1 (prohibitin 1)
- Psma4 (proteasome subunit alpha 4)
- Psma7 (proteasome subunit alpha 7)
- Psmb2 (proteasome (prosome, macropain) subunit, beta type 2)
- Psmb4 (proteasome (prosome, macropain) subunit, beta type 4)
- Psmb7 (proteasome (prosome, macropain) subunit, beta type 7)
- Psmc4 (proteasome (prosome, macropain) 26S subunit, ATPase, 4)
- Psmc5 (protease (prosome, macropain) 26S subunit, ATPase 5)
- Psmd11 (proteasome (prosome, macropain) 26S subunit, non-ATPase, 11)
- Pttg1 (pituitary tumor-transforming gene 1)
- Slc25a5 (solute carrier family 25 (mitochondrial carrier, adenine nucleotide translocator), member 5)
- Slirp (SRA stem-loop interacting RNA binding protein)
- Snrpg (small nuclear ribonucleoprotein polypeptide G)
- Spon2 (spondin 2, extracellular matrix protein)
- Srm (spermidine synthase)
- Ssr4 (signal sequence receptor, delta)
- Sult2b1 (sulfotransferase family, cytosolic, 2B, member 1)
- Thop1 (thimet oligopeptidase 1)
- Tmem147 (transmembrane protein 147)
- Tmem40 (transmembrane protein 40)
- Tomm22 (translocase of outer mitochondrial membrane 22)
- Ttc22 (tetratricopeptide repeat domain 22)
- Tuba8 (tubulin, alpha 8)
- Txn1 (thioredoxin 1)
- Wdr46 (WD repeat domain 46)

Down-regulated or lower (1281):
Rnf125, Sec31b, Ppp1r12b, Pdlim3, Mib1, Cyp4b1, Atf7ip, Ddx5, Rabgap1l, Slc25a46, Zbtb10, Gucy1b1, Tmem106b, Zkscan17, Dmxl1, Rere, Tent2, Tshz2, Fto, Dtna, Wsb1, Vps41, Flvcr1, Enpp4, Ric8b,
Asap2, Slc4a4, Phc3, Mia3, Tmx1, Slc25a23, Wac, Per2, Stard13, Cped1, Elf1, Asb15, Fbxo31, Cacnb1, Lnx2, Sox6, Daam2, Mad2l2, Atp8b2, Stat5b, Brpf3, Trappc10, Tspyl4, Abraxas2, Eya4,
Fem1a, Magee1, Wdr41, Brd4, Reck, Wrn, Synpo2, Ccny, Tmem38a, Ddhd2, Fam76b, Fnbp4, Adgrf5, Rasal2, Clasp2, Gabrr1, Angel2, Jmjd1c, Cacna1c, Tll1, Clec1a, Gyg1, Mef2c, Kbtbd13, Klhl31,
Sh3glb1, Igfbp5, Pitpnm2, Klhl20, Luc7l2, Tmem8b, Clcn4, Ncor1, Rxylt1, Dpyd, Ing3, Rbfox2, Prkar2b, Pofut1, Tmem184b, Hjv, Zfp91, Asph, Nipbl, Tmem87b, Tmod3, Golph3, Nmt2, Ablim3, Sdc2,
Msantd2, Cmip, Arnt, Chp1, Mink1, Armcx3, Limd1, Zfr, Sec24b, Mef2d, Cfl2, Arhgap21, Nedd4l, Klf6, Arhgef12, Acbd5, Fpgt, Lrp2bp, Fech, Sik1, Rhoq, Trappc8, Ric1, Atp11c, Gpatch8,
Slc25a16, Ikbkg, Ipo13, Mlxipl, Kmt2c, Agmo, Arhgap44, Ogn, Foxk1, Ip6k1, P3h2, Adamts1, Wnt2b, Ubqln2, Slc25a32, Asb8, Lpin1, Add1, Rab33b, Fbxl17, E2f6, Chpf2, Dgkq, Pde4a, Ythdf3,
Fam120b, Clic5, Hsf2, Rsbn1l, Acss3, Tlcd3b, Syap1, Chrnd, Nphp3, Trim56, Sppl2a, Klhl9, Nt5dc3, Fbxw11, Btrc, Epm2aip1, Aifm2, Bltp1, Zfp521, Jade1, Stradb, Hipk3, Irf4, Sned1, Atf2,
Zfpm2, Ago4, Usp47, Esyt2, Pgm1, Ppp3cb, Wdr7, Dctn4, Erbb4, Dlc1, Mpdz, Magix, Cblb, Rab5b, Tasor, Cul9, Pcmtd1, Rasl12, Msl2, Cipc, Csgalnact2, Adrb2, Gucy1a1, Ccdc149, Ldb2,
Insr, Man1b1, Lypla1, Adcy1, Ushbp1, Arhgap20, Zfp106, Bmx, Khnyn, Rlf, Kctd10, Grk4, Colgalt1, Ralgapa1, Arhgef9, Tor1aip1, Amfr, Cav1, Cav2, Tspan12, Shank3, Thrb, Fbxl20, Fam8a1, Tbc1d1,
Rnf144a, Mia2, Ift70b, Myoz1, Mctp2, Fcho2, Mmrn1, Hnmt, Tcf7l2, Tigd2, Prr33, Klhl4, Ttc28, Mbnl1, Tnxb, Spart, Nek1, Msl3, Appl1, Zfp12, Acox1, Tlr3, Lhcgr, Ankrd12, Fbxo32,
Vwa8, Hmgcs2, Pmp22, Zbtb20, Echdc1, Primpol, Lrrc58, Cdc40, Sun1, Aspn, Wipf3, Cpped1, Mtr, Add3, Ncoa3, Trip10, Pou6f1, Cers1, Zfp518a, Adcy6, Ky, Tmem143, Kbtbd2, Tal1, Camk2b,
Foxj2, Podxl, Tmtc1, Stau2, Ivns1abp, Ust, Kif13a, Atrx, Sorcs3, Plekha1, Pip4p2, Cyyr1, Fgd5, Pik3c2a, Mbtps2, Tgfbr3, Aldoa, Zyg11b, Gulp1, Gab2, Zhx3, Gpd1l, Parp4, Coq8a, Zfp652,
Ankrd23, Plpp7, Mrtfb, Ppp1r9a, Cys1, Tnrc18, Wnk1, Zc3h6, Magi2, Msi2, Dusp13a, Birc6, Zfp24, Pnpla8, Ccdc186, Mylk2, Tbc1d16, Prkab2, Vps13d, Jam3, Usp22, Snapin, Zfp14, Capn9, Sacm1l,
Styx, Capn3, Lcorl, Podn, Padi2, Matr3, Dnajc28, Acad11, Dip2a, Itgav, Ttc14, Vps26a, Vps37a, Habp4, Fbxo3, Tgfb3, Epb41l2, Usp25, Zbtb47, Ate1, Kansl1l, Rfx5, Gls, Mysm1, Dnm3,
Zfp516, Slc43a3, Grb14, Pkd2, Cpeb1, Vapb, Dek, Gjd3, Dnmt3a, Narf, Foxn3, Ttc33, Atl1, Pfkm, Ctdspl2, Ppm1k, Arfgap3, Heca, Zmat1, Cfap97, Nynrin, Gtf2a1, Aldh6a1, Limch1, Fam13a,
Gphn, Tubgcp5, Ark2c, Tspan2, Ikzf5, Npr2, Zeb1, Hivep2, Prkra, Mn1, Amigo1, Zmym3, Dgkh, Rbl2, Zfp423, Slc9a6, Cadm2, Rprd2, Epm2a, Ttc8, Rb1cc1, Ltbp3, Rcor3, Fam168b, Pdp1,
Cdh19, Syt11, Tmem200b, Nr4a2, Hivep1, Tns1, Atp2a1, Klhl24, Hspa13, Vps13c, Rbm24, Ptprm, Bsdc1, Pmepa1, Kcnt2, Ark2n, Samtor, Atg4c, Atl3, Zfp182, Ube2q2, Sema3c, Slc2a4, Cpsf7, Gldn,
Nek7, Dpp8, Rnf14, Dennd4c, Tef, Maml2, Pkia, Phldb1, Amhr2, Plscr4, Rmdn2, Deptor, Snx13, Cd36, Ppp2r3a, Clec1b, Mmp15, Tmem94, Pias3, Cep250, Pde4b, Zfp62, Nr3c2, Morc3, Ctso,
Otud4, Tsc22d1, Tnrc6a, Galnt16, Peli2, Fam91a1, Rgmb, Gas7, Tmem184c, Esr1, Ptprb, Adamtsl4, Epas1, Cyb5d2, Pard3, Timp3, Svil, Eef2k, Pttg1ip, Arhgap6, Socs6, Ufl1, Trpc1, Agtpbp1, Trh,
Ugp2, Ttbk2, Mecp2, Zc3hav1, Fam171b, Setd7, Mideas, Papss2, Thsd7a, Spag9, Cpne7, ZNF395, Sparcl1, ZNF644, Irf2bpl, Tmtc2, Aga, Ptgfr, Rufy2, Asb5, N4bp2l1, Il31ra, Sgca, Npbwr1, Zc3h7b,
Hltf, Per1, Angpt1, Srr, Kctd12, Evi5, Ppp1r12a, Ppara, Samd4, Ankrd44, Ankrd6, Erlin2, Tmod1, Fundc1, Lats2, Reep3, Dst, Zbtb14, Setx, Map3k2, Filip1, Ubr1, Pcdh20, Pitx2, Uggt2,
Rictor, Nek9, Kcnn3, Arl10, Glg1, Usp42, Cd46, Cox15, Col20a1, Adgrg2, Rusc2, Clk4, Tmem168, Pik3ip1, Btbd8, Actn3, Rcan2, Asb10, Elac1, Cyp20a1, Ccni, Mxd4, Sh3bp5, Mob1a, Klf11,
Il6ra, Stk10, Tbc1d8b, Kcnab1, Wfdc1, Cdon, Sel1l, Diaph2, Ap3m2, Fam13c, Ccdc28b, Fhod1, Tns2, Plpp3, Zhx1, Rorc, Cep135, Fgf2, Abr, Ptprd, Robo4, Pcdhb14, Kiz, KIAA0040, Ids,
Rell1, Myh11, Urgcp, Adamts10, Tm9sf2, Son, Ppfia4, Pde4c, Nf1, Mpp3, Plcb1, Ccdc157, Six1, Smarcd3, Pygm, Parp3, Rrm2b, Rab2b, Gnao1, Kmt2a, Foxn2, Cnnm3, Cdc14b, Chpt1, Mapk8,
Zc2hc1a, Brd10, Abca2, Ppm1a, Ankrd10, Nipsnap2, Mme, Cc2d2a, Susd6, Rcbtb1, Lrch3, Akt2, Tsc1, Sorbs2, Afap1, Mtmr1, Kprp, Mtmr6, Fnip1, Cadps, Taok1, Zfhx4, Pkd1, Tspyl2, Cnksr2,
Eid1, Itga2, Orc3, Galnt15, Atxn1, Mef2a, Ptgdr, Sgcb, Jam2, Bnip3, Cds2, Nfic, Ehd2, Dagla, Serac1, Fbxl16, Hdgfl3, Eif4b, Togaram1, Zfp800, Alox5, Ralgps1, Zbtb4, Slc25a30, Zfp263,
Tmem182, Eif5a2, Mga, Tbc1d12, Dcaf6, Capn7, Arvcf, Usf3, Syne1, Mbd5, Atrnl1, Zc3h12c, Dnajb9, Brsk2, Card10, Oxr1, Inpp4b, Cd34, Zfx, Cwf19l2, Nxt2, Naaladl2, Sh3d19, Cables2, Rsbn1,
Dnajc27, Ogt, Mindy2, Dll4, Slc12a6, Tbc1d24, Lzts3, Spock2, Strn3, Gabbr1, Fbxl3, Glud1, Ccdc6, Cpeb4, Rab5a, Ppm1f, Erg, Epc1, Zcchc2, Hoxc4, Rhobtb1, Pdpr, Myrip, Ice1, Akap8l,
Btnl9, Pdha1, Rbms3, Prkx, Wdr13, Ino80d, Atxn1l, Ankrd46, Sptbn1, Kcnj11, Marchf6, Gcc2, Foxj3, Ca3, Plcb4, Letm2, Wfikkn2, Unkl, Pip4k2b, Cdk19, Vamp1, Ago3, Odr4, Mylk, Kansl3,
Ccnt2, Nr2c2, Adgrl4, Ttc7, Lrrn4, Fgfrl1, Apbb2, Sspn, Rbm33, Alg6, Slc43a1, Cry2, Dgkb, Klhl28, Ccdc126, Inpp5k, Slf2, Frmd3, Kat2b, Nptn, Mllt6, Manea, Il13ra1, Pnck, Nktr,
Ankrd28, Myf6, Mmp17, Map1b, Foxo4, Map3k4, Art1, Atf7, Cpne1, Crebbp, Pja2, Klf8, Neb, Eda, Grem1, Ghrl, Arid4b, Creb1, Ganc, Cd55, Nadk2, Sgms1, Xiap, Zfp654, Tmx3,
Cyp4v3, Ptgr3, Nlrp1a, Fam168a, Prob1, Crbn, Usp27x, Zscan26, Plce1, Pskh1, Ergic1, Slmap, Cep350, Lrrc61, Mcu, Cdc50a, Cacna2d1, Pcyt1a, Fsd1l, Usp9x, Fam217a, Ppm1l, Gxylt1, Sulf1, Brox,
Prrt2, Ncor2, Mier1, Acadm, Smc5, Setd2, Slc35e3, Epha3, Arap3, Rab14, Phactr2, Trim55, Prkag2, Mosmo, Trpm7, Reln, Sepsecs, Camk2d, Phlpp2, Slc16a14, Lrrcc1, Mlip, Cramp1, Map3k3, Tmbim1,
Zmynd11, Clock, Ak1, Acap2, Ank1, Pln, Snx18, Chrdl1, Speg, Kbtbd12, Slc4a8, Chml, Crebl2, Wdfy3, Phf3, Rnf170, Gmfb, Mnt, Thsd4, Pts, Pdk2, Tmie, Arrdc3, Smarca1, Fam174a,
Bpnt2, Ank, Bbx, Wee1, Rab3a, Naalad2, Zic1, Rnf44, Ipo9, Prss23, Golgb1, Pcgf5, Il6st, Znrf2, Slc18b1, Mtmr12, Anxa11, Kdr, Il1r2, Cap2, Chst3, Ubp1, Mybpc2, Tgfbr1, B3gat2,
Bcl6, Rev1, Tcaim, Fnbp1, Fgf13, Fndc3b, Ndn, Kcnq5, Nap1l2, Dpy19l4, Tmem123, Fut8, Coq9, Nfix, Mb, Mtfr1l, BOD1L1, Cstf2t, Eea1, Large1, Tent4b, Nampt, Txnip, Nbeal1, Spaar,
Clk1, Crebrf, Exd2, Prkd3, Gprc5b, Wdr48, Map4k5, Kat6b, Prpf39, Dele1, Synpo2l, Dennd10, Irag1, Nedd4, Sp3, Pcmtd2, Itfg1, Mycbp2, Dr1, Bmi1, Inpp5a, Sec23a, Slc72a1, Tbl1xr1, Etnk1,
Cpne3, Cog3, Ntng1, Ptbp2, Map2k7, Marchf8, Scn7a, Slc35f5, Phkg1, Stxbp3, Ubxn7, Pgm5, Txndc16, Hp1bp3, Arhgap12, Chm, Afmid, Atg14, Serinc1, Enpep, Ccdc82, Cdh2, Akap11, Mturn, Tmem47,
Fbxl4, Myo9a, Enpp2, Trim24, Smarca2, Suox, Rasgrp3, Fchsd2, Sav1, Slc25a36, Pnisr, Popdc3, Ankrd40, Klhl21, Extl2, Dhdh, Synm, Sgsm2, Arhgef10, Ccn1, Emx2, Ythdc2, Epc2, Sf3b1, Zhx2,
Ap5m1, Rnf141, Zbtb6, Pkn2, Rsf1, Abi1, Pknox2, Cpeb3, Sec24a, Enpp5, Pals1, Retreg1, Dgkd, Ppp2r2d, G3bp2, L3mbtl4, Filip1l, Gpatch2l, Pde3b, Prima1, Eif4ebp2, Gigyf1, Osbpl6, Plscr2, Dsel,
Pptc7, Ago1, Rdx, Gpr155, Sptb, Vit, Galnt1, Ccdc50, ZNF397, Irs2, Igdcc4, Chd2, Itpr1, Ache, Neurl1a, Cdh13, Rbm7, St3gal6, Clec3b, Azin2, Scoc, Tmem233, Ecm2, Nnt, Nqo2,
Prlr, Pde8a, Dstyk, Pibf1, Nr1d2, Fbxo11, Arid5b, Fgf11, Taf8, Nova1, Ints6l, Golph3l, Zc3h11a, Phf1, Erbin, Kdm3b, Unc13b, Usp33, Aspa, Rock1, Ctdsp2, Kif16b, Ston1, Zfp526, Tmed7,
Itih5, Srpk3, R3hdm2, Fn3k, Tns3, Atm, Cntln, Maob, Prrg1, Med13l, Map4k3, Vezf1, Usp28, Srcap, Akt3, Plekha5, Zfp128, Cdh5, Jcad, Slc6a4, C1galt1, Kat6a, Tesk2, Slc35e1, Aox1,
Atp6v0e2, Srgap2, Cdc42bpa, Senp7, Tmem201, Unc45b, Ehbp1, KIAA0408, Zfp629, Micu1, Sash1, Inpp5f, Fmo1, Mllt3, Nr3c1, Gnaq, Lrig2, Igip, Fhip2a, Uhrf2, Stx12, Qser1, Jak2, Tcaf1, Zmym6,
Tnfrsf21, Mamld1, Wwc2, Atp1b2, Dyrk1b, Hps5, Steep1, Cavin2, Crim1, Cmya5, Slain2, Rhobtb2, Arb2a, Sos2, Tmod4, Kmt2e, Tmcc3, Zdhhc17, Txlnb, Gpam, Dennd4b, Ezh1, Sorbs1, Hycc2, Acadsb,
Rbbp9, Adra2c, Gpm6b, Qki, Gprasp1, Rev3l, Epdr1, Tbc1d15, Myo1c, Mfsd8, Fat4, Trim23, Abcc5, Slc7a2, Gpcpd1, Ubr3, Scn4a, Afap1l1, Cbx7, Nr2c1, Ahr, Itga8, Meox2, Dock1, Nbr1,
Prkg1, Asb16, Lmbrd1, Slu7, Iqsec1, Ano5, Marf1, Npnt, Dnajc14, Zfp36l2, Fam186a, Dcaf8, Klhl2, Irs1, Cyld, Phf12, Eif2ak3, Rad21, Phka1, Tbx15, Sord, Pdpk1, Smim10l1, Paqr7, Napb,
Shroom4, Per3, Lrrn1, Rhobtb3, Asdurf, Mcf2l, Calcrl, Abcc9, Aoc3, Twsg1, Neu2, Kdm2a, Zfp318, Rragb, Lysmd3, Rps6ka5, Ahcyl2, Pcdhgc3, Aff1, Oxsm, Ash1l, Klf9, Il1rap, H6pd, Dennd6a,
Tsga10, Ntn1, Slc25a40, Rnf13, Bche, Sin3a, Prkaa2, Bmf, Trim44, Trim66, Phkb, Adamtsl3, Garin5b, Adra1b, Rab11fip3, Nedd1, Mdm4, Abhd18, Eps15l1, Gpt2, Wasf2, Fermt2, Ppm1e, Ptpdc1, Zc3h4,
ZNF236, Impact, Net1, Ttn, Patl1, Caskin2, Utrn, Lims1, Tspyl1, Atg9a, Ulk2, Ankhd1, Ypel2, Prrx1, Akap7, Spry2, Ptgr2, Atxn7, Alkbh5, Snrpn, Jph2, Galnt11, Cfap74, Eml1, Jakmip3,
Eeig2, Mtm1, Ep300, Pds5b, Cep120, Thoc2, Tmcc2, Fzd4, Bicral, Herc2, Zbtb11, Nfatc1, Wdr93, Fam184a, Slc44a5, Adamtsl1, Myot, Asb18, Mbd4, Tnrc6b, Ccng2, Osr2, Trip11, Lgi4, Wdr44,
Mbnl2, Ube2d1, Mapk9, Phf13, Hsdl1, Shox2

Study: GSE104022
